Erg Cord Recapitulates Leukemias GSE53665 5
Homo sapiens, Enrichr library RNAseq Automatic GEO Signatures Human

Study: GSE53665
Set type: genes differentially expressed between conditions of a GEO RNA-seq study

Up-regulated or higher (250):
PIH1D1, RPLP2, RGS2, HACL2, ADA, H2AC18, AL513523.1, TRIM28, IRS2, MUC1, AL513523.2, YJU2, BTG1, RPL36A, RHOT2, AMT, GNA15, RPL35, RAB24, CIB1, SDF2L1, IFT122, ICAM3, CTNNBIP1, HSPA5,
PTX3, FLT3, RPL10, AC010970.2, NDUFV1, HDAC10, JUND, DENND1C, SOX4, CHPF, KLF10, DDX39A, SF3A2, RPL36, CXCR4, KLF5, TENT5C, FBXL6, LIMD2, ARL6IP4, PPDPF, TNFAIP3, SNAP25, PRDX4, CRELD2,
ANAPC15, MEX3B, PPIF, GSTP1, UBALD2, MAP4K2, KDM6B, GLUL, EIF1, SSR4, SLC25A1, AC104534.3, ENO1, SSR2, CXCL12, APLP2, MZT2B, ING2, SNRPC, RNF139, PGK1, IFITM2, SERPING1, CCL3, SHMT2,
NFKBIZ, NDUFB11, PDIA4, FAU, VPREB1, CDT1, TRH, MAGED1, VAMP2, TPI1, ZBTB10, IGLL1, NFKBIE, ATF4, TSPAN4, RPL8, CALR, RUSF1, FBRSL1, PPIB, RPL13, ALDOA, RPS27, HSP90B1, FPGS,
CD37, SLC2A4RG, TSC22D3, MAFK, P4HB, FOSB, EIF4EBP1, HBA1, ZBTB2, REC8, GCHFR, PELI1, PPP1R15A, CXCL8, NPW, ARHGAP33, RPL10A, MARCKSL1, CHCHD2, RAB11B, SOX12, DPP7, PNPLA2, YPEL5, RPL12,
PRSS57, ASMTL, GHDC, PDXP, ZC3H12A, SYVN1, ARL4A, RGS1, LSM7, DUSP1, ZBED10P, HMG20B, CCL4, RARRES1, ODC1, OSER1, SLC75A1, CUTA, KLF6, TRIP6, OTUB1, IGFBP7, MIF, RRAD, SPNS3,
ASB1, TRMT112, DUS3L, CD99, MXD4, C1QTNF4, MRPS2, MAZ, RPL18A, NENF, COMMD4, SNRPD2, TKFC, SNRPB, EIF5A, TKT, KBTBD11-OT1, ARMC5, ATF3, CERCAM, P4HA1, PRKCSH, ACY1, FKBP8, FOXP4,
GAMT, TMEM258, FBRS, TMA7, IPO4, HYOU1, PNRC1, PTTG1, PDIA3, CDK2AP2, PTGER4, CXXC1, PER1, NT5DC2, RP11-577H5.5, MFAP4, SAP25, ATP5MC2, CXXC5, TSPOAP1, VAMP8, HBA2, RPS28, RASGEF1B, ERGIC3,
MAP4K1, RAP2C, SLC2A1, NCAPH2, TMEM259, UBALD1, CHTF18, GPAA1, PDLIM1, RAB11FIP1, SERTAD2, PEBP1, TXNIP, KLF11, PTOV1, ARHGEF40, HNRNPL, NFKBIA, PRMT1, PHF1, AKR1A1, OSR2, PHGDH, RPL3, EIF6,
MYADM, PDIA6, CDCA4, RP11-437B10.1, HERPUD1, LA16C-306E5.2, EREG, PTPRCAP, BIRC7, HS3ST2, RNPS1, NME4, PRELID1, MT-ND2, TOP1MT, ALDH16A1, NME2, CHST13, IFFO2, TIPARP, NYNRIN, BNIP3L, MAGED2, PPP1R14B, NT5C

Down-regulated or lower (250):
REL, EPHA2, KCNK9, HECTD1, CNOT6L, STYXL2, DGKH, UTP20, CD109, ASXL2, AKT3, PURB, ATR, GBP2, NPTX1, POLK, DICER1, TFEC, PTK2, LRBA, ZNF200, ZMAT3, STARD8, CD207, RANBP2,
EPG5, CNOT6, KMT2C, IL18RAP, DNAJC13, RALGAPB, PPP1R12B, PLEKHA3P1, KNL1, TAOK1, VPS13A, TNRC6A, PHYKPL, ATG2B, ZBED8, NFAT5, BIRC6, GAPVD1, GTF2E1, UBR4, ZFC3H1, FGD6, BIN1, CD200, NAV1,
IGLV3-9, OR10AD1, MLKL, MGAM, DPYSL2, ANKFY1, ZNF189, SLF2, POLR1HASP, VPS13C, BMP2K, BCAR3, TRRAP, AKAP9, DDX17, WNK1, B3GNT3, TAFA2, HYCC1, NABP1, HERC1, BMPR2, INTS2, HECTD4, PANK3,
NEDD9, CCNE2, MON2, TNRC6B, KRT80, RBMS1P1, ERCC4, PRRC2C, SACS, SLC26A2, GOPC, ZBED6, SCAF11, JRKL, HEATR5B, LCN10, PARP14, ATP2B4, BAZ2B, LHX4, SPDYE16, VPS13B, ANPEP, FUT8, TBC1D4,
HELZ, CRYBG3, RP11-460N20.4, BOD1L1, HEATR5A, RPL32P3, GPATCH2L, PIK3R4, MFAP1, BPTF, ITPR1, UTP14C, AKAP13, MYCBP2, PIK3C2A, RP11-124L9.2, ZC3H13, JRK, RPL23AP64, PADI4, DIDO1, PIKFYVE, RBM12B, ASH1L, TRGV1,
TM4SF18, KIF14, CLEC5A, KANK1, PPP1R10, RIMOC1, MEF2A, ABL2, MYSM1, SYNE3, PRR14L, EDEM3, ZBTB37, CASP8AP2, DENND4A, ZSWIM6, CTAGE7P, LARP4, GPR171, CD93, SMG1, DDI2, UBN2, MKI67, TLR6,
ZNF780B, HUWE1, GTF2A1, SLC12A6, CISH, RP11-484D2.3, SOS1, NHLRC2, FGD4, ZNF594, CHD7, FHDC1, SMCR8, AP4E1, CCR7, CEP350, REV3L, MEF2C, ZKSCAN1, TASL, HIPK3, TRIP11, BLTP1, LIMD1, MKLN1,
KDM5A, MAP3K2, GOLGB1, ITPRIPL2, CEPT1, TASOR2, ELK3, CENPE, MACF1, AGO2, ZCCHC24, FAR1, FAM111A, RSPRY1, PMS2P6, DYNLT5, KIFBP, SNAPC3, P2RY14, TM4SF1, SPDYE1, LCN6, ATAD2B, PURA, VPS13D,
GDF15, XRN1, KMT2D, PEAK1, G2E3, PRKDC, PIK3C2B, RMI1, ARID2, PPP1R12A, ITSN2, ANKRD36C, FMNL2, ERG, RESF1, CLEC4F, CMTR2, AMOTL2, PFN1P2, RNF213, NIPBL, MPZL3, ASPM, FBXO38, EEA1,
AC011043.1, DYNC1H1, SCN1B, NCOA2, RGS18, SYNJ2BP, PHACTR2, KMT2A, PRAG1, DCSTAMP, LRRC37A2, MOSPD2, MDN1, CHD8, BDP1, ANKDD1A, MED13, USP9X, SECISBP2L, BTAF1, SERPINB9, AKAP11, MTNAP1, SACM1L, LY6H
